# phenobarbital sodium 23674889 mouse GSE6721 sample 2462

Organism: Mus musculus
Source: Enrichr library Drug Perturbations from GEO
Set type: genes differentially expressed after treatment with a drug or compound
Resource: http://www.ncbi.nlm.nih.gov/geo/

Up-regulated or higher (211):
Cyp2a5, Kynu, Irs1, Zfp280c, Prune1, Gstm6, Ear2, Msmo1, Sult5a1, Rbm3, Lypd8l, Tceal8, Zswim1, Irx6, Syvn1, Rbm19, Abca8a, Cela3b, Cyp4a10, Tff2, Gne, Rrad, Ces2c, Peg3, Tmem165,
S100a9, Sh3bp2, Krtcap3, Lcn2, Gstm3, Shisa5, Nnmt, Myo5b, Ccnd1, Dgkq, Dnajb11, Zfp275, Depdc7, S100a11, Krt6b, Hsph1, S100a6, Dact1, Slc30a7, Xrcc1, Paqr7, AI661453, Lpl, Rpl17, Ppp6c,
Ugt2b34, Tpk1, Ephx1, Ikbkg, Aqp1, D8Ertd107e, Klra3, Mib1, Fhl2, Cyp3a13, Bkgd, Gss, Anpep, Sidt2, Cyp2c29, Ipo7, Slc35b1, Sprr2a1, Cpa1, Pnlip, Dhx40, Cmas, Creb3l3, Dnah5, Recql5,
Tyk2, Cyrib, Plac8, Cd300a, Jchain, Cyp2c37, Ptprc, Tnfrsf14, Asnsd1, Cd96, Pex26, Cyp2b10, Rbp1, Lum, Hspa1b, Osgin1, Fhit, Hgh1, Nr0b2, Foxa1, LOC100504128, Amy2a4, Nif3l1, Ctrb1, Creld1,
Cyp2c50, Abcc2, Nav2, Slco1a4, Prl2a1, Bcl9l, Tmem184c, Creld2, Fntb, Pex12, Vps52, Tspan14, Dpagt1, Igkv6-23, Muc5ac, C1galt1, Cyp26a1, Serpina3n, Eif6, Usp48, Naalad2, Akr1c14, Cyp2c54, Por, Appl2,
Cemip, Ccl9, Cilp2, Cpt1b, Cyp7a1, Lgals4, Ltb4r1, Itfg2, Spcs3, Cyp2c55, Cpb1, Ikbke, Fos, Alg3, Igfals, Alas1, Prkar2a, Bcap29, Prss3b, Sel1l, Dnajc10, Krt19, Trim41, Rhoj, Gclc,
D18ERTD232E, Ssr1, Sptssb, Anp32a, Ctse, Edem2, Btk, Or8b12i, Mlx, Dnajb1, Smco4, Pros1, F8a, Ssna1, Popdc3, Ppp2r1b, Myadm, 2310030G06Rik, Nr1i3, Sprr2a2, Cela2a, Ampd2, Magt1, Clptm1l, 2610528J11Rik,
Gkn2, Lpxn, Taf9-ps, Gm2223, Neat1, Mlec, Exoc8, Clps, Gstt3, Dop1b, Pacs2, Tff1, Clec7a, Gstm2, Otud7b, Zfp239, Anxa10, Suco, Tdg, Flvcr2, Ap1s1, Ahr, Ifi205, Tmem41a, Hlcs,
Chd1l, Vmn1r148, Gkn1, Tada2a, Hsd17b6, Txndc5, Gtf2e2, Hsd17b7, Sdf2l1, Axl, Try5

Down-regulated or lower (389):
1700001O22Rik, 1700088E04Rik, 1810019N24Rik, 1810055G02Rik, 3930401B19Rik, AA408650, Aass, Abca3, Abca8b, Abcb11, Abcc8, Abcg5, Abcg8, Abhd1, Abhd14b, Acacb, Acot1, Adig, Aff2, Agxt, AI314180, AI317395, Akp3, Aldh3a2, Aldoart2,
Amdhd1, Ankrd2, Aoah, Apoa4, Apoc2, Aqp8, Arg1, Arid5a, Artn, Ass1, Tat, Atp6v1g1, AW112010, BC021785, BC024137, Bcan, Bcl3, Bcl6, Bhlhe40, Bhmt2, Blzf1, Bmp10, Bmpr1b, Bpifb2, Btg2,
Btg4, C1qc, C1rb, C4b, C4bp, C87436, C8a, C920021L13Rik, Ca14, Ca3, Cacng8, Camk1d, Carmil1, Ccdc106, Ccl6, Ccn2, Cd74, Cdh1, Cdk5rap1, Cebpb, Cebpzos, Cenph, Cep131, Ces1e, Cfhr2,
Chrdl2, Chrm4, Cisd1, Clint1, Col2a1, Coq7, Coq9, Cox20, Cpeb2, Cpne6, Crabp2, Csad, Cstpp1, Cth, Cxcl1, Cxcl14, Cyb5b, Cyba, Cyp4a14, Cyp8b1, D12Ertd123e, Dazap1, Dbt, Dct, Defa31,
Dhfr, Dhx38, Dio1, Dipk2a, Dlk2, Dmbt1, Dmpk, Dnmbp, Dusp1, Dvl3, Eepd1, Efna1, Egr1, Ell2, Elovl6, Eppk1, Erdr1x, Etfbkmt, Ethe1, Etv6, Fabp2, Fads1, Fam32a, Farp1, Farp2,
Fasn, Fbf1, Fcer1g, Fcer2a, Fcgr3, Fgl1, Fh1, Fitm1, Fkbp4, Fkbp7, Fmc1, Foxa3, Foxb2, Foxo1, Frmd4b, Fstl3, Fthl17-ps1, G0s2, Gadd45g, Gamt, Gas2, Gas6, Gata2, Gbp2b, Ggcx,
Gins4, Glra3, Gm17748, Gm3579, Gm6030, Gm7334, Gm9706, Gmpr, Got1, Gpr37, Gpr83, Gria4, Grik5, Guca1a, H19, H2-Aa, H2-Ab1, H2-Eb1, H2-Q7, H2ac23, H2AFB1, Hace1, Haus1, Hba-a2, Hdac3,
Hdhd2, Herpud1, Hgd, Higd1b, Higd1c, Hnmt, Hnrnpa3, Hnrnpd, Hs6st3, Hsd17b1, Hsd17b10, Hsd17b11, Hspa1l, Hspb1, Igfbp1, Igk-V1, Igll1, Igtp, Inhbe, Insig2, Irf7, Irgm2, Itgb1bp1, Junb, Kcnn3,
Kif21a, Kif21b, Klk1b5, Klk8, Klkb1, Klrc3, Krt33a, Lce1d, Dld, Lgals7, Lgalsl, Lmcd1, LOC100047957, LOC100048743, Lpin1, Lpin2, Lrp6, Lrrc46, Ly86, Lysmd3, Lyz2, Madcam1, Mafb, Magix, Map1lc3a,
Map3k6, Marco, Mettl5, Mknk2, Mlxipl, Mmel1, Morn3, Mpst, Mras, Mrpl12, Mrps21, Msantd2, Mt1, Mtres1, Myo1g, Ndufaf1, Neil3, Nenf, Nfic, Nfil3, Nhsl1, Nkx2-6, Nme5, Nme7, Nmu,
Noazfp, Nop58, Nptn, Nrap, Nrip2, Nsdhl, Nudt14, Nudt7, Oaf, Oas1h, Ocstamp, Odf1, Onecut3, Id3, Orm1, Otoa, Pax4, Pdcd4, Pdxk, Pex5l, Pfkfb1, Pfkfb3, Ggt1, Pglyrp2, Pigt,
Pim3, Pld4, Plk3, Pllp, Pnp2, Pou4f3, Ppara, Ppp2r5a, Ppy, Prkdc, Prmt2ip, Prss39, Prtn3, Psmb8, Psmb9, Ptpn18, Qpct, Rab20, Raet1a, Ramp1, Rdh16, Reln, Reps1, Retreg1, Rhox9,
Rida, Zfp36, Rps4l, Rps6-ps2, Rrp15, Sds, Scg5, Sdsl, Selenom, Septin3, Serpina12, Sfn, Spp1, Shc3, Slc17a2, Slc22a7, Slc25a15, Slc25a22, Slc25a25, Slc25a42, Slc2a2, Nat2, Slc38a2, Slc39a1, Slc7a2,
Smagp, Smc1b, Smim10l1, Sntg2, Socs2, Socs3, Sox1, Spag4, Speer3, Spin1, Sprr1b, Sprr3, St8sia3, Stap1, Stx4a, Syn3, Syne2, Syt9, Tbl3, Tcea3, Tceal3, Me1, Tcp10a, Tex264, Tfr2,
Tgm1, Tgtp1, Thrsp, Tle6, Tmco1, Tmem132a, Tmem140, Tmem70, Tmprss5, Tnnt1, Tnxb, Tob1, Top1mt, Top3a, Trim3, Tsc22d1, Tssk3, Tssk6, Ttc39c, Tyrobp, Tyw5, Uck1, Uox, Upp2, Usp17lc,
Vapb, Vti1a, Wfdc21, Wsb1, Ythdf3, Zbp1, Zdhhc1, Zfp219, Zfp36l1, Zfp385a, Zfp598, Zfp61, Zscan2, Zswim9

Study: GSE6721
